Gene set: GSE127251 Ucp1-KO FDiet 30C Mm InguinalWAT
Species: Homo sapiens
Database: Enrichr library Diabetes Perturbations GEO 2022
Study: GSE127251
Set type: genes differentially expressed in disease samples or models against controls
Resource: https://appyters.maayanlab.cloud/#/Gene_Expression_T2D_Signatures

Down-regulated or lower (160):
DSG3 CPT1B LRRC55 AGR2 GAL3ST2 MAPK13 SLC39A12 DBX2 SGCG CSRP3 SLC5A8 CDH20 CDHR2 DMC1 PDZK1 EFCAB8 ACOT4 CIDEA GCNT4 ANO2 COL10A1 LCT FCGBP SLC5A1 IL22RA1
CHRM2 KRT5 CLGN HCRTR1 PRR15L LRRC66 TFF3 TSPAN8 MYO7B MAK BAIAP2L2 ONECUT1 GATA5 KRT71 TMEM236 MGAM BCL2L15 SBK3 MYH1 PLIN5 SNAP25 CLCA1 SAA1 ESRRG KCNC4
GPX2 RIMS1 TMEM174 PAPOLB GK HNF4G SLC5A11 KRT8 TM4SF20 DUSP4 ECEL1 PMFBP1 ABCG5 CAV3 MARVELD3 ENTPD3 LRTM1 HKDC1 TGM6 SMTNL1 NPHS2 LMOD2 ADCY3 PRSS8 MYO15B
ELF3 TMEM92 FSBP MBOAT4 KCNG3 CACNA1A GNGT1 RASD1 EGLN3 LHX5 CLEC4D CEACAM20 ELOVL3 CD5L ALPI GPA33 SAMD11 B3GALT2 RBPJL VIL1 TMPRSS4 PRTN3 SCN9A MMP7 ITGB6
LACTBL1 SLC13A2 SERINC2 LIPH ERICH4 KRT79 GDAP1L1 SLC34A2 LYPD8 AKAP3 SLC22A8 ACTL9 MEP1B RD3 FABP2 PMEPA1 SLC22A12 ASIC3 NLRP12 LTF TUBAL3 MIOX MYO1A CLSTN3 NRTN
GYS2 DIO2 NANP FOXH1 DSP ENPP7 CHCHD10 TRIM31 SMIM10L2A HMGCS1 APOC2 PODNL1 TXNDC2 SLC15A1 KRT20 IHH CERKL NRL CCDC146 DNAH2 PLS1 PRAP1 SLC2A5 SLC44A4 SLC7A9
ANXA13 ZBED6 PPP1R1B DMBT1 REG3G GIPC2 ANKRD2 MYLK3 POF1B ARG2
